CRCGN016_MCF10A.TP53.M_24H:P07
Homo sapiens, Harmonizome dataset Carcinogenome Chemical Perturbation Carcinogenicity Signatures

o-toluidine.hcl 99.26 um perturbation at 24 h in MCF10A.TP53.M (Carcinogenome)

Set type: small molecule perturbation
Association: gene-small molecule perturbation associations by differential expression of gene following small molecule perturbation
Measurement: gene expression by L1000 assay

Increased expression (68):
- SSBP2 (single stranded DNA binding protein 2)
- GADD45A (growth arrest and DNA damage inducible alpha)
- ABHD4 (abhydrolase domain containing 4, N-acyl phospholipase B)
- CLNS1A (chloride nucleotide-sensitive channel 1A)
- IKBKB (inhibitor of nuclear factor kappa B kinase subunit beta)
- MICALL1 (MICAL like 1)
- TMEM50A (transmembrane protein 50A)
- GAB2 (GRB2 associated binding protein 2)
- ALG8 (ALG8 alpha-1,3-glucosyltransferase)
- AP3M2 (adaptor related protein complex 3 subunit mu 2)
- LGALS14 (galectin 14)
- AAMDC (adipogenesis associated Mth938 domain containing)
- RSF1 (remodeling and spacing factor 1)
- NARS2 (asparaginyl-tRNA synthetase 2, mitochondrial)
- COA4 (cytochrome c oxidase assembly factor 4 homolog)
- UVRAG (UV radiation resistance associated)
- PLEKHJ1 (pleckstrin homology domain containing J1)
- CAPN5 (calpain 5)
- KIT (KIT proto-oncogene, receptor tyrosine kinase)
- EMSY (EMSY transcriptional repressor, BRCA2 interacting)
- TPD52L2 (TPD52 like 2)
- PTPN9 (protein tyrosine phosphatase non-receptor type 9)
- SPCS2 (signal peptidase complex subunit 2)
- ROS1 (ROS proto-oncogene 1, receptor tyrosine kinase)
- HOXB9 (homeobox B9)
- CASP7 (caspase 7)
- NFE2 (nuclear factor, erythroid 2)
- TF (transferrin)
- PPWD1 (peptidylprolyl isomerase domain and WD repeat containing 1)
- THAP12 (THAP domain containing 12)
- SULT1C4 (sulfotransferase family 1C member 4)
- OCLN (occludin)
- NUDT13 (nudix hydrolase 13)
- MRPS18C (mitochondrial ribosomal protein S18C)
- SERPINB10 (serpin family B member 10)
- PKN1 (protein kinase N1)
- FIP1L1 (factor interacting with PAPOLA and CPSF1)
- CTSE (cathepsin E)
- SLC25A15 (solute carrier family 25 member 15)
- VDAC3 (voltage dependent anion channel 3)
- TIMM22 (translocase of inner mitochondrial membrane 22)
- GOLGA7 (golgin A7)
- FNTA (farnesyltransferase, CAAX box, subunit alpha)
- ADIPOR2 (adiponectin receptor 2)
- IL18R1 (interleukin 18 receptor 1)
- TOR1A (torsin family 1 member A)
- HYOU1 (hypoxia up-regulated 1)
- MAP3K8 (mitogen-activated protein kinase kinase kinase 8)
- KLF3 (KLF transcription factor 3)
- C4BPB (complement component 4 binding protein beta)
- APOA2 (apolipoprotein A2)
- THEMIS2 (thymocyte selection associated family member 2)
- IMPACT (impact RWD domain protein)
- ITGB7 (integrin subunit beta 7)
- HBZ (hemoglobin subunit zeta)
- HLA-DMA (major histocompatibility complex, class II, DM alpha)
- SMARCC1 (SWI/SNF related BAF chromatin remodeling complex subunit C1)
- ZNF280D (zinc finger protein 280D)
- LCOR (ligand dependent nuclear receptor corepressor)
- TBC1D22B (TBC1 domain family member 22B)
- EIF4EBP2 (eukaryotic translation initiation factor 4E binding protein 2)
- ADA (adenosine deaminase)
- SLC9A2 (solute carrier family 9 member A2)
- APOA1 (apolipoprotein A1)
- ZMYM6 (zinc finger MYM-type containing 6)
- TTC27 (tetratricopeptide repeat domain 27)
- TEF (TEF transcription factor, PAR bZIP family member)
- PKD2L2 (polycystin 2 like 2, transient receptor potential cation channel)

Decreased expression (30):
- CD320 (CD320 molecule)
- PSMB8 (proteasome 20S subunit beta 8)
- TSPAN4 (tetraspanin 4)
- GRN (granulin precursor)
- KIF14 (kinesin family member 14)
- GOLT1B (golgi transport 1B)
- KIF20A (kinesin family member 20A)
- LYPLA1 (lysophospholipase 1)
- IGFBP7 (insulin like growth factor binding protein 7)
- MT1X (metallothionein 1X)
- SLC35A1 (solute carrier family 35 member A1)
- KRT14 (keratin 14)
- BASP1 (brain abundant membrane attached signal protein 1)
- HLA-G (major histocompatibility complex, class I, G)
- NT5DC2 (5'-nucleotidase domain containing 2)
- RECQL (RecQ like helicase)
- SQSTM1 (sequestosome 1)
- CRIP2 (cysteine rich protein 2)
- TAC4 (tachykinin precursor 4)
- HLA-B (major histocompatibility complex, class I, B)
- HLA-E (major histocompatibility complex, class I, E)
- MAN1B1 (mannosidase alpha class 1B member 1)
- IST1 (IST1 factor associated with ESCRT-III)
- IGFBP4 (insulin like growth factor binding protein 4)
- ASPM (assembly factor for spindle microtubules)
- DNAJC15 (DnaJ heat shock protein family (Hsp40) member C15)
- TMEM208 (transmembrane protein 208)
- YIF1A (Yip1 interacting factor homolog A, membrane trafficking protein)
- GNB2 (G protein subunit beta 2)
- TSPO (translocator protein)
